oxantel-2632
Homo sapiens, Harmonizome dataset CMAP Signatures of Differentially Expressed Genes for Small Molecules

Set type: small molecule perturbation
Association: gene-small molecule associations by differential expression of gene following small molecule perturbation
Measurement: gene expression by microarray

Increased expression (97):
ABCC3 ACAN ADD2 ALOX5 ANXA2P3 ARID3B ATP11A B3GNT3 BCL2A1 BMP8A C11orf21 CAMK2B CD5 CD52 CD58 CLEC7A CORO7 CPS1 DOK1 DOK4 ECM1 EDA EIF4G2 ENTREP2 ESR2
FBXO21 FKBP8 FZR1 GGTLC1 GLS GRIN1 GRIP2 GYPB H3C11 HIVEP3 IL17RA IQSEC2 IRS2 KCNAB2 KCNS1 LGALS8 LRCH4 LRRC8B MAOA MAPRE3 MARK4 MDFI MED28 MLC1 MN1
MRC2 MYLK N4BP2L1 NBR2 NCALD NCOA2 NR4A2 NUP214 OGFR OLFML2B OSBPL10 OVOL2 PARVA PCM1 PDE4DIP PDE9A PI3 PIK3CD PITX1 POMT2 PPP1R37 PTPRCAP PTPRU QSER1 RANBP1
RGS9 RIMS2 RRBP1 RUNDC3A SLC16A5 SLC25A37 SNAPC5 STK38 TBC1D2 TPSAB1 TRPV1 TSPAN2 TTC38 UBA7 USP34 VAV2 VCX2 VDR ZMIZ2 ZNF236 ZNF76 ZXDB

Decreased expression (98):
ABLIM3, ACSF2, ADM, AFF4, ANXA1, BCAS1, C22orf46P, CAPG, CBX4, CCDC47, CDK3, CEP97, CHKB, CHST7, CLCN2, CLCN5, DDX31, DHX35, DNMBP, DTX4, DUSP8, EFNA3, EMSY, ENTPD7, EPB41L5,
EPHA2, F3, FAAH, FAAP24, FBXO31, FILIP1L, GATC, GTF2I, H2BC10, HERC6, HOOK1, HTR1E, HYAL2, IKZF5, IL4R, IPO8, ITGA5, ITPKC, KIF13B, KLHL25, KMT5A, LARP6, LIG4, LRP5, LRP5L,
LY6G6C, MAP3K2, MBTPS2, MFAP2, MICAL1, MPI, MYLIP, NDE1, NDRG4, NLK, NME6, PAOX, PDK1, PHC1, PIK3R2, PNPLA6, POLL, PRKACG, QTRT1, RAB11FIP5, RHPN1-AS1, RIGI, RNASEL, RNF122, RNF19A,
SCAMP4, SGTA, SIK1, SLC16A6, SNAI2, SPINK5, TEDC2, TGFBI, TICAM1, TMEM267, TMOD3, UBQLN4, UFSP2, USB1, VAX2, VPS39, XAB2, XRCC3, ZBTB39, ZDHHC4, ZNF324, ZNF446, ZNF510
